Set: XRK3F2_SNU-1
Species: Homo sapiens
Database: Harmonizome dataset Tahoe Therapeutics Tahoe 100M Perturbation Atlas
Description: XRK3F2 perturbation in SNU-1 cell line (Tahoe Therapeutics)
Set type: drug perturbation
Association: gene-drug perturbation associations by differential expression of gene following drug perturbation
Measurement: gene expression by RNA-seq

Increased expression (100):
PDE4D PDE4B HDAC9 SCD RBMS3 SLC38A2 RPS6 EGFR IMMP2L HSP90AA1 EEF2 SAMD4A CPED1 INPP4B RPL31 RPS8 RPS13 MTHFD1L ZBTB20 ENOX1 HSPB1 RPS23 NAP1L1 MACROD2 BACH2
RPL36 PABPC1 EIF1 PDGFC TPT1 RPL9 RPL19 DIAPH3 RPL37A B2M SOX6 CREB5 MYOF B3GALT1 CRIM1 ACTG1 RPL7 RPL11 RPL7A POTEF TNFRSF11B GALNT5 HEG1 ARL4C FTL
RPS25 GSE1 N4BP2L2 ARID1B HNRNPA1 RPL23 TCF7L2 LDHB TBL1XR1 SLC1A3 MLIP EEF1G EVI5 RPS3 FER RPL12 TUBB4B RPS10 RPLP2 CLIP1 NMD3 PLCE1 LOC102724023 EFNA5 ROCK2
DSTN RPS11 RPLP0 SPRY1 PCBP2 TBC1D5 SLC9D1 BPTF NACA FHIT RPS27A MT2A RACK1 TJP1 AHCYL2 GLI2 BBS9 PRUNE2 S100A10 WNK1 SUMF1 ENO1 FNIP1 LPP ANKRD12

Decreased expression (100):
PTMA NFAT5 HSPA5 MINDY2 VCL TMSB4X CACNB4 DLG1 ITGB1 ERO1A ADAM10 GOLGA4 EML4 BMP10 HSP90B1 GARS1 GAPDH FOXP1 LOC112694756 PRELID2 EIF4A2 HJURP NUP58 S100A6 ZFAND3
SMNDC1 TFG FBXO11 ECT2 STAT1 LCORL SEC24D SBF2 MKI67 RRBP1 TM4SF1 LOXL3 CYB5B ANKRD11 TNFRSF10B GFPT1 AHNAK ASXL1 STAU1 HSPA9 DNMBP PFN1 ZMYM2 KDM3A RRM2
SRPK2 DDX3Y INTS6 DUSP6 CSE1L CDC73 USP3 TOP1 RBPJ COPA SPRY4 SMC5 CAMTA1 DSCAM COPB2 GNB1 SCFD1 GNPDA1 CAMK1D UNC13A PTBP2 PKM RFC3 FLNB RTN3
CKAP5 CCDC88A RBM25 PPP2R2A PTGES3 MORF4L2 USP34 AP3B1 SMC4 HNRNPA2B1 TPD52 GLS2 NAMPT KIAA1958 LUC7L2 EIF2AK3 RTN4 BRWD1 PRKRIP1 ALDH3A2 SEC31A DHX15 RBM26 PAXBP1 PLEKHA4
